Cell-essential genes in GP5d
Homo sapiens, BioGRID ORCS

Genes with a Scaled Bayesian Factor (BF) greater than 0 were identified as fitness genes (hits) for this cell line in this CRISPR screen. The modified BAGEL analysis computed gene-level BFs by the sgRNAs by averaging them instead of summing them. A 5% FDR threshold was used.

Cells: GP5d (Colonic Epithelium Cell Line)
Setup: Timecourse, 14 Days
Phenotype: cell proliferation
Library: Human CRISPR Library v.1.1 (CRISPRn, knockout, Cas9)
Format: Pool, negative selection
Genes scored: 17995
Analysis: BAGEL
Hit criterion: Score.1 (Bayes Factor) > 0.0
Study: Behan FM (2019), PMID 30971826

Hits (1160):
PRAMEF6 H2BC7 EEF1A1 SSX4 CIAO3 USP39 XAB2 RPL22 RPL18A PRELID1 ENY2 EIF3B EIF3F PLK4 MED20 RANGAP1 TTC27 EIF1AX TRNT1 SRSF3 RBM39 NAPG RPL6 PPP1R10 FAU
SNRPD1 DARS1 DTL RPS11 OGT SART3 NIP7 IMP3 RPL23A SDE2 HSPA8 PCID2 CTNNB1 SSU72 SS18L2 SPC25 SNRPG SNRPF SNRPE SNRPD3 SNRPA1 SMC4 SF3B5 SF3B3 SF3B6
RRM1 RPS8 RPS7 RPS4X RPS3 RPS28 RPS23 RPS21 RPS20 RPS18 RPS15A RPS15 RPS14 RPS12 RPLP1 RPL7L1 RPL5 RPL37A RPL34 RPL31 RPL30 RPL3 RPL27A RPL24 RPL21
RPL15 RPL13 RPL12 RPA3 RPA1 RGPD6 RBX1 RAN PUF60 PSMB3 PSMA6 PSMA3 PRPF38A PRPF19 PPIL2 POLR2C POLR2B POLD1 PLK1 PHF5A PHB2 PHB1 PCNA ORC6 NPIPA5
SNU13 KIF23 KIF11 HSPA9 H3C13 H2BC9 HEATR1 GTPBP4 GINS2 GINS1 FAM86B1 ESPL1 DYNLRB1 DHX9 DHDDS DDX56 CSE1L CDC27 CCT6A BCL2L2-PABPN1 BANF1 AURKB ARF4 XRCC6 WEE1
WDR33 USP17L5 UBTF UBL5 UBE2I POLR1F TUBB TOP2A THOC2 TAF1A YRDC NXT1 PRELID3B RACGAP1 CENPM SF3B4 MED11 RBM14 MCL1 PSMB4 COPB1 PSMB6 RPL11 SRP54 SPC24
EEF2 MAD2L1 UBA52 RBMX UBE2D3 RRN3 MCM7 PCBP2 HMGCS1 DYNC1I2 NCAPG SPOUT1 CENPK MCM3AP MPHOSPH10 RPS19 NOP16 RPL36 ANAPC10 TMED10 BIRC5 INCENP NAA50 DDX54 PCBP1
LCE1E SF3A3 ARIH1 TAF1C POLR2K MAT2A CCT3 MYC CARS1 HINFP HNRNPL SF1 MCM2 SLC4A7 TPX2 CPSF3 IGBP1 POLR2A YARS1 TAF1B CDK1 PPIL1 POLR2F CSNK1A1 NUP133
CIAO2B NIFK COPS5 RPL7 XRN2 UPF2 CCT4 WDR75 SNAP23 NEDD8 RBM17 CTCF CDC23 CDC7 LAS1L RSL1D1 DKC1 CDC16 TUBGCP3 KARS1 WRN CHMP2A NCAPD2 PSMC3 DTYMK
SMU1 CDC20 RPL19 RPL23 LTO1 COPS2 YKT6 HNRNPK TOP3A TRAPPC3 EIF2B2 NUP155 PMF1 MED6 NAA15 SF3B2 KIN RINT1 SRSF2 PRMT1 ARL2 HSPE1 LYRM4 TTC1 PELO
FNTB RPF2 SKP1 NPLOC4 LUC7L3 TCP1 NSF NUP93 RPS5 MIS12 PHAX PPWD1 EIF6 EXOSC2 DIMT1 SARS1 H2AC14 CHEK1 SUPT5H SNRNP200 KIF18A BRD2 VCP ISG20L2 RPL32
CTDP1 ERCC3 NEDD1 NCBP1 ABCB7 INTS11 RACK1 SNRNP25 RPL8 RPL26 NPAT GTF2E2 ABCE1 PRPF31 PPP1R11 EIF3D CDC26 RPL17 MAK16 RUVBL2 TICRR PKMYT1 SAE1 ZNF705D TONSL
CENATAC DDX21 MFAP1 UTP4 PGAM4 PRPF4 ERH ZBTB35 NUCLEOLIN POLR1H CDT1 DNM2 CLP1 RRS1 USP7 RPLP0 ECD TSG101 UTP11 PFDN6 CEBPZ TUBGCP4 SRP19 NAPA SEC13
TAF6 TUBGCP6 POLR2G MT1E CRNKL1 CNOT3 PSMC4 COPB2 MED28 SPDL1 RBBP8 DHX37 PAK1IP1 AARS1 MED30 YBX1 NSA2 TRMT112 DMAP1 UFD1 GNL3 H2BC3 ABCF1 RAD1 EIF4E
POM121C COPS6 CCT8 PAM16 LSM7 BCAS2 DDB1 INTS9 POLR2H VPS25 WDR43 CDC45 INTS6 VDAC1 PSMA7 SARS2 UTP20 NARS1 RPS25 GTF2B EFTUD2 RPSA VPS28 ZBTB11 EPRS1
LSM3 LSM4 SNRPD2 POLR3A H3C14 ABT1 RPAP1 GMPS HYPK EIF4A3 EXOSC3 RNF20 POLR1E EIF1 EIF4A1 CAPZB GTF2A2 RPS16 CDC6 ALDOA RHOQ BYSL DUT CENPC EXOSC4
HAUS1 CDK9 TANGO6 PMF1-BGLAP LSM2 PDCD11 SNW1 DCTN3 PDCD7 ALYREF SNRPB ATP5F1B EXOSC9 ACTR10 ANAPC1 ARMC7 ACTL6A PFDN2 LARS1 NOP56 POLR2D LONP1 MAGOH POLRMT PPAN
TSR2 MTBP WDR46 CKAP5 RCL1 IPO13 ATP5F1D PABPN1 SBDS PPIA TOP1 POLR2E SRRT RPL36A KRAS RPLP2 EIF2B3 CDC123 DHX15 DBR1 SRSF1 AAMP DHX8 QARS1 KRTAP4-11
TUBA1B RPL14 FBXO5 ATP5F1A THOC5 VCY TNPO3 GRPEL1 SKIC8 RPL35 NAT10 MRPS21 PRC1 HTATSF1 EIF2B4 WDHD1 PPIL4 PDE12 ASPM U2AF2 NOL6 CENPE MCM5 DDX39B EXOSC6
PSMD3 RBBP6 BNIP1 NAA20 STX18 NUDT21 PIK3CA SDAD1 NOL7 RPL10A MRTO4 ZWINT DHFR EIF2S3 TTF1 SRSF7 MRPL34 ARCN1 DDX27 KRTAP5-10 XPO1 PSMD12 RRP15 POLD2 PPP4C
SENP6 PWP2 MCM6 ZRSR2 CDC73 MRPS34 ATP6V0D1 CPSF2 RAD51C BMS1 DDX10 POLR2L IARS1 KPNB1 KANSL2 RHEB BRIX1 RPS24 CHCHD4 KRTAP9-4 ISCA1 BUB3 RABGGTB TXNL4A EIF3I
RPL18 SF3A2 RPS9 COPA CFAP298 TARS1 AQR MARS1 NUP85 NCBP2 FARSA TUT1 CCDC59 PSMD6 RAD21 PSMC6 COPZ1 SAMM50 BCLAF1 ANKLE2 RPL13A ISCU CCT7 SKAP2 BUD31
RFC4 PRIM1 NSL1 MEPCE EIF5AL1 BRF1 NCAPH2 SUPT4H1 RRP9 ALG1L1P TRAPPC2 PPP1R12A ACVR2A NUP214 PDPK1 BAP1 DDX47 FNTA RNPC3 POLA2 MDN1 GTF2E1 TOPBP1 ZNF141 TERF1
UBE2M NDUFC2-KCTD14 SEC61G COPG1 CDC5L CWC22 CIAO1 SNAPC1 PSMB2 YJU2 USPL1 EIF3A SAP30BP THOC3 CCNK DDX41 EIF2B5 H2AC17 GNL2 PSMA5 RPS13 CDK11A RFC5 BOP1 UPF1
BUD23 PNO1 COPE CLNS1A CHERP SNRNP40 ANAPC2 SF3A1 WDR74 ZNHIT2 RRM2 HCFC1 PAFAH1B1 PSMD14 PRAMEF5 MVK ALDOC IMP4 AHCTF1 TSR1 TIMM23 DNAJA3 EIF5 STX4 PSMA2
TINF2 RFC2 PLRG1 VARS1 RAD51 NPM1 DONSON NKAP KNL1 FARSB RPL28 POLR1B ELL NRDE2 DHX38 729574 RBM42 CENPN LSM5 UBB LCE2A SYMPK SSBP1 NDUFB9 SUPV3L1
RIOK1 UTP15 H2BC4 EXOSC7 NDUFB3 DDX6 PRPF38B SNAPC4 NUTF2 CTNNBL1 SMNDC1 RPS27A GARS1 UTP25 MFN2 WBP1 KCMF1 GEMIN8 HUWE1 SMC5 SON CDC37 PRPF3 RPL4 PFDN1
CSTF3 TXNL4B PLGLB2 U2SURP SART1 MED4 IK RIOK2 RSL24D1 ECT2 AFG3L2 BRF2 SPRTN HAUS5 TRA2B PDS5A SIN3A IFITM3 MAX TUBA1C SNRNP27 NUP88 CCNH RBM25 WDR25
MCM4 SLU7 TRAPPC8 RBMX2 TUBG1 OPA1 PRKRA SNRNP70 CENPA CCT2 GGPS1 MED14 SMC1A LCE1F TMA7 WDR24 DDX49 DYNC1H1 TBL3 THOC7 HUS1 NVL NOP14 PNN NLE1
DNAJA1 DDX18 MRPS12 TIMM9 MYBBP1A SCFD1 NDUFB7 USP37 NHP2 PABPC1 VIRMA SSRP1 NOM1 ATP5MG MRPL43 BMPR1A TFIP11 COX7B RRP7A MMS22L PRPF8 MED27 GABPB1 YAE1 SRFBP1
POLD3 RPP38 MRPL50 INTS2 SRBD1 CENPL UTP6 RAD17 SASS6 EIF2S2 HAUS3 TAF1 GGTLC2 CINP AK6 POLR3K DDX20 TLK2 HAUS4 TUBE1 PSMD4 ISY1 PMPCA RNF113A ATP6V0C
NUF2 IFNA21 H3C15 INTS7 EWSR1 NDUFB10 PSMB7 TBCD ATP6V1A MRPL41 RPA2 POLR1C RPF1 ACIN1 RCC1 POLE SMC3 U2AF1 USP10 POTEG PSMA1 POP1 GAGE12H SNAPC3 KRTAP9-6
GTF3C2 SMC2 WARS1 TFAM PSMD13 EIF2S1 SUPT6H RPS6 RPL35A CTR9 NOC2L WDR82 RBMXL1 SLC25A3 ZCCHC9 MRPL42 DDX59 NFS1 ATP2A2 FBL NAA38 ATP6V1B2 LLPH RPL27 CCT5
PWP1 NOL9 CLSPN CFL1 KAT8 SOD1 NAIP CSNK2B NUDC NUP160 ACTG1 EIF3G GINS4 TUBGCP2 DHX30 ZC3H13 NUS1 GAK YY1 VDAC2 RAMAC ESS2 RABL2A NOL12 RAE1
MCM10 IPO11 DAP3 PPP1CB RARS1 LIMS3 USP5 AKIRIN2 DAD1 RPS2 COPS8 RPS19BP1 AKR1B15 RRP1 MRPS18C SKA1 H2BC11 METTL14 NOL10 CCNA2 GABPA CUL3 POLE2 KRTAP5-6 DHFR2
NDUFA13 SNUPN TCOF1 HNRNPU PFDN5 XRCC5 TXN SDHC GOLGA6A CENPW TAF10 CYCS ORC1 DPH3 GPKOW HMGA1 UBE2C DUXA URB2 CMPK1 DHX16 UTP18 MRPS10 EIF3CL POP7
SNRNP35 MT1B NOP58 MAD2L1BP RMP64 FIP1L1 UROD TRRAP TRIM49D1 TIMELESS MED31 ELOC APC UBA5 WDR36 TIMM13 CACTIN GEMIN2 USP36 RFC3 WDR18 NDUFS2 NRF1 CRCT1 EXOC3
WDR70 CENPI IL9R GPN2 SRPRA PCNT FCF1 BPTF NCAPG2 ZPR1 RTF2 RBM19 BRD4 ELOB UBA2 SMC6 PRR13 EFL1 NUDT4 LIN52 INTS4 BCL2L1 DDX24 MTREX HDAC3
PSMD11 PRCC SEM1 SMG1 NRBP1 ZNF335 WBP11 MRPL51 TCERG1 NDUFB2 PREB NDUFAF1 POLR3C WTAP TIPIN CDK7 PRMT5 EIF5B DNAJC17 TRAPPC1 ANAPC4 CHMP6 DCLRE1B RBM28 PFN1
EBNA1BP2 PRPF18 METAP1 WDR77 TIMM44 DDX3X DCTN2 GML INTS8 POLR3E MASTL SNRNP48 PTMA MRPL23 RBM48 GPS1 AP1S2 PDCD5 ATP5PB ZBTB17 LCE2B FSAF1 SLC39A7 CDK2 UBE2G2
CHAF1B RNGTT POLR3B EXOSC5 COXFA4 ICE1 SMARCB1 RBBP5 MRPS14 HJURP VCX2 PNISR MCRS1 SSX1 RABGGTA H2BC6 NAA10 SBNO1 FPGS CDC42 UBA1 GPN3 SMG6 POLR2I NDOR1
NDUFC2 NSMCE4A GBF1 POTEJ CALM2 FLII POLR1G DHPS TRMT10C UBE2S SACM1L YARS2 WDR5 PTTG1 PES1 AZI2 WFDC9 VPS26A RPL38 ATP5PF NMD3 MRPS35 MRPL37 PRPF40A PRPF6
RMI1 ATP1A1 PSMB1 TIMMDC1 MDM2 PTP4A1 WDR3 TOMM40 CHAF1A DLD POLR1A LSG1 NOP9 MED17 SFPQ FAM32A CTAG1B ZNF37A TFB2M MED21 SYF2 NUP205 MRPS25 TMEM183A CDCA8
PSMA4 ETF1 SSX2 OGDH USP8 RAC1 SCGB1C1 UBAP1 NUBP1 POLR3H DCTN5 FAR2 ACTR2 RPL26L1 LCE5A ADSS2 XRCC3 HMGCR FAM25A MRPL17 C1D MARCHF5 OLA1 DDX23 ZCCHC7
KRTAP5-8 TBC1D3F ISCA2 CNOT7 ARID4B NFYC NOB1 SETD1A UQCRH ZNF830 MRPL10 EXOSC8 KRTAP5-1 GNAQ MRPL53 WDR12 FKBP1A LCE2C NAMPT LDHA 9142 RARS2 SKP2 MARS2 ELAC2
HAUS7 NUFIP1 UBR4 NXF2 RPP14 GPN1 CPSF1 DENR ELOF1 DSCR4 DPPA3 PSMB5 QRSL1 MED19 PNKP INTS3 CDCA5 GEMIN7 RNPS1 MCM3 NDUFA9 GSTA5 NCAPH MRPL48 PRAMEF11
MRPL36 CD46 EIF3J GAR1 NUMA1 TCEAL7 LTV1 YWHAZ TRIM49 GTF2H1
